CPC006 A375 6H-niguldipine hydrochloride-10.0
Homo sapiens, Enrichr library LINCS L1000 Chem Pert

Set type: genes differentially expressed after treatment with a drug or compound
Resource: https://clue.io/

Up-regulated or higher (12):
- NOTCH1 (notch receptor 1)
- PHGDH (phosphoglycerate dehydrogenase)
- CLDN7 (claudin 7)
- MELK (maternal embryonic leucine zipper kinase)
- ADH5 (alcohol dehydrogenase 5 (class III), chi polypeptide)
- IGHM (immunoglobulin heavy constant mu)
- HSD17B11 (hydroxysteroid 17-beta dehydrogenase 11)
- CCL25 (C-C motif chemokine ligand 25)
- PTK2B (protein tyrosine kinase 2 beta)
- DICER1 (dicer 1, ribonuclease III)
- DPT (dermatopontin)
- HSPH1 (heat shock protein family H (Hsp110) member 1)

Down-regulated or lower (2):
- IL16 (interleukin 16)
- RAB11FIP2 (RAB11 family interacting protein 2)
